LJP006 HME1 24H-HG-6-64-01-1.11
Homo sapiens, Enrichr library LINCS L1000 Chem Pert

Set type: genes differentially expressed after treatment with a drug or compound
Resource: https://clue.io/

Up-regulated or higher (91):
ALDH3A2 SNHG32 LMBRD1 CTSB FAM162A NFIL3 VAT1 PSPH SSBP2 MEIS1 ACTG2 SH3BGRL ST3GAL5 TMEM45A WDR7 SLC39A8 DDIT3 BTG1 GPNMB PIP5K1B SLC67A1 ATF4 RPL31 PLEKHA5 SERPINF1
RTN3 H2AC25 NTRK2 PLIN2 PDCD4 LAMP2 PCP4 PLAGL1 XPOT ANXA4 CREG1 PSAT1 KAT6B HLA-DQA1 TPP1 IDS NEFL SNX11 RSAD2 IFITM1 STAT3 PTGIS CALB1 IFI6 ASAH1
FBLN1 ZMIZ1 PLSCR1 STAB1 PLCB1 CD55 SYT1 WT1 ASNS ASS1 SQSTM1 NDRG1 GRN CTH SCG5 SNAP25 CHAC1 CBS ADA2 CCPG1 PDE1A PTPRD OAS1 GLRX IDH1
MXI1 TSC22D3 GDF15 INHBE PRUNE2 PCK2 IFRD1 PHGDH ZIC1 IFI44L RCAN2 NUPR1 RGS2 QPRT TRIB3 FCGBP

Down-regulated or lower (119):
- ASPM (assembly factor for spindle microtubules)
- ATAD2 (ATPase family AAA domain containing 2)
- AURKA (aurora kinase A)
- BIRC5 (baculoviral IAP repeat containing 5)
- BUB1 (BUB1 mitotic checkpoint serine/threonine kinase)
- CAV2 (caveolin 2)
- CBFB (core-binding factor subunit beta)
- CCL19 (C-C motif chemokine ligand 19)
- CCNA2 (cyclin A2)
- CCNB1 (cyclin B1)
- CCNF (cyclin F)
- CD59 (CD59 molecule (CD59 blood group))
- CDC20 (cell division cycle 20)
- CDC25A (cell division cycle 25A)
- CDCA3 (cell division cycle associated 3)
- CDK1 (cyclin dependent kinase 1)
- CDK2 (cyclin dependent kinase 2)
- CENPA (centromere protein A)
- CENPE (centromere protein E)
- CENPF (centromere protein F)
- CENPU (centromere protein U)
- CEP55 (centrosomal protein 55)
- CHMP6 (charged multivesicular body protein 6)
- CKS1B (CDC28 protein kinase regulatory subunit 1B)
- CKS2 (CDC28 protein kinase regulatory subunit 2)
- CXCL1 (C-X-C motif chemokine ligand 1)
- CXCL5 (C-X-C motif chemokine ligand 5)
- CXCL8 (C-X-C motif chemokine ligand 8)
- DLGAP5 (DLG associated protein 5)
- DNAJB1 (DnaJ heat shock protein family (Hsp40) member B1)
- EEF1A2 (eukaryotic translation elongation factor 1 alpha 2)
- ELAVL1 (ELAV like RNA binding protein 1)
- ELOVL2 (ELOVL fatty acid elongase 2)
- ENO1 (enolase 1)
- EPCAM (epithelial cell adhesion molecule)
- FABP5 (fatty acid binding protein 5)
- FASN (fatty acid synthase)
- FEN1 (flap structure-specific endonuclease 1)
- FKBP4 (FKBP prolyl isomerase 4)
- FOXM1 (forkhead box M1)
- G0S2 (G0/G1 switch 2)
- GABRP (gamma-aminobutyric acid type A receptor subunit pi)
- GINS1 (GINS complex subunit 1)
- GREB1 (growth regulating estrogen receptor binding 1)
- HACD3 (3-hydroxyacyl-CoA dehydratase 3)
- HMMR (hyaluronan mediated motility receptor)
- HNRNPA3 (heterogeneous nuclear ribonucleoprotein A3)
- HS3ST1 (heparan sulfate-glucosamine 3-sulfotransferase 1)
- HSPH1 (heat shock protein family H (Hsp110) member 1)
- ITGA6 (integrin subunit alpha 6)
- KIF20A (kinesin family member 20A)
- KPNA2 (karyopherin subunit alpha 2)
- KRT14 (keratin 14)
- KRT6B (keratin 6B)
- LTF (lactotransferrin)
- MALL (mal, T cell differentiation protein like)
- MAP4K4 (mitogen-activated protein kinase kinase kinase kinase 4)
- MCM10 (minichromosome maintenance 10 replication initiation factor)
- MCM5 (minichromosome maintenance complex component 5)
- MCM7 (minichromosome maintenance complex component 7)
- MELK (maternal embryonic leucine zipper kinase)
- MKI67 (marker of proliferation Ki-67)
- MMP1 (matrix metallopeptidase 1)
- MMP10 (matrix metallopeptidase 10)
- MMP3 (matrix metallopeptidase 3)
- MYBL1 (MYB proto-oncogene like 1)
- MYCBP (MYC binding protein)
- NCAPG2 (non-SMC condensin II complex subunit G2)
- NUSAP1 (nucleolar and spindle associated protein 1)
- PBK (PDZ binding kinase)
- PCLAF (PCNA clamp associated factor)
- PLK1 (polo like kinase 1)
- POLE2 (DNA polymerase epsilon 2, accessory subunit)
- PRC1 (protein regulator of cytokinesis 1)
- PRKCH (protein kinase C eta)
- PRMT1 (protein arginine methyltransferase 1)
- PSMD2 (proteasome 26S subunit ubiquitin receptor, non-ATPase 2)
- PTTG1 (PTTG1 regulator of sister chromatid separation, securin)
- RAD23B (RAD23 nucleotide excision repair protein B)
- RFC3 (replication factor C subunit 3)
- RFC5 (replication factor C subunit 5)
- RNASEH2A (ribonuclease H2 subunit A)
- RPA3 (replication protein A3)
- RPP38 (ribonuclease P/MRP subunit p38)
- RRM1 (ribonucleotide reductase catalytic subunit M1)
- RRM2 (ribonucleotide reductase regulatory subunit M2)
- S100A10 (S100 calcium binding protein A10)
- S100A9 (S100 calcium binding protein A9)
- SCML1 (Scm polycomb group protein like 1)
- SCUBE2 (signal peptide, CUB domain and EGF like domain containing 2)
- SERPINA1 (serpin family A member 1)
- SLC16A3 (solute carrier family 16 member 3)
- SMAD3 (SMAD family member 3)
- SMC2 (structural maintenance of chromosomes 2)
- SMC4 (structural maintenance of chromosomes 4)
- SNRPB (small nuclear ribonucleoprotein polypeptides B and B1)
- SPARC (secreted protein acidic and cysteine rich)
- SPDL1 (spindle apparatus coiled-coil protein 1)
- STEAP1 (STEAP family member 1)
- STIP1 (stress induced phosphoprotein 1)
- TACC3 (transforming acidic coiled-coil containing protein 3)
- TAGLN2 (transgelin 2)
- TGFBR2 (transforming growth factor beta receptor 2)
- THBS4 (thrombospondin 4)
- TK1 (thymidine kinase 1)
- TNC (tenascin C)
- TOP2A (DNA topoisomerase II alpha)
- TPX2 (TPX2 microtubule nucleation factor)
- TSPAN13 (tetraspanin 13)
- TSPAN4 (tetraspanin 4)
- TUBB2A (tubulin beta 2A class IIa)
- TUBB3 (tubulin beta 3 class III)
- TUBB4B (tubulin beta 4B class IVb)
- UBE2C (ubiquitin conjugating enzyme E2 C)
- UBE2S (ubiquitin conjugating enzyme E2 S)
- USP13 (ubiquitin specific peptidase 13)
- VCAN (versican)
- WNT5A (Wnt family member 5A)
- ZWINT (ZW10 interacting kinetochore protein)
